Organism: Homo sapiens
Source: Harmonizome dataset CM4AI KOLF21J CRISPRi Gene Perturbation Atlas
Set type: gene perturbation
Association: gene-gene perturbation associations by differential expression of gene A following perturbation of gene B
Measurement: gene expression by RNA-seq

Increased expression (263):
PCDHB13 CD160 EPPIN MBLAC1 SOX18 PNMA5 GRXCR2 RWDD1 MYBPC1 PEAR1 VSTM2A TMEM171 UCP3 KLRK1 ENTHD1 IZUMO4 LBHD1 P2RY8 FER1L6 GJA9 GJA3 HRH1 RNF17 ENPP3 ABCC2
ZNF10 PROKR2 OLIG1 COPRS GMNC HORMAD1 LMBRD2 CORO6 ASGR2 CSNK2A3 CHRNB4 NWD2 TMEM132C SLC10A4 NDUFB5 LEP PRSS36 TTPA FCRL5 SLC23A1 SUSD2 RGL4 SFTPB OXTR NOTUM
PTGER2 USP50 TDRD6 OXCT2 CELA1 RNASE1 CLDN2 OR9H1 OTOA GBP4 ST6GALNAC1 GPX6 GPX2 MYH6 ZNF221 ACTA2 RHCE SRGN EDRF1 TMPRSS6 STYXL2 ALPG CFAP144 PNMA8C INSYN1
CFAP90 MYMK NPIPB2 CFAP299 CHCT1 CPLANE2 SPATA46 GASK1B H3C1 TMPRSS4 ZNF729 PLB1 ORC3 OVOL1 GDF15 NPIPB9 TMEM236 TMEM235 COXFA4L3 SCN4A CCR6 POLR2J2 PYDC1 MTMR11 OPN5
WDR64 PROC XKR3 XKRX ZNF441 SPATA22 GPR37L1 LY6K MROH5 CNTN5 GPR85 DNAL4 ZBTB12 DES GLOD5 HOGA1 ZNF540 GML TRADD CDH12 CLEC4C CYS1 TRIM50 POU2AF1 DRD3
SLCO2A1 THTPA SV2C SMIM22 DCAF12L2 PCDHGB1 ACOX2 GLYATL3 SLA2 DNAJB13 SMKR1 RAD21L1 OR56A3 KCTD19 DRD2 RRH IFT43 IGIP SPATA16 HPGDS PGLS ETV3L SLC17A6 ZPBP GJC2
CCDC170 GSDMC RBBP8NL MYLK2 SLC38A8 GTF2A1L ZNF598 ZNF843 ILDR1 MSR1 VSTM5 IL9R LY96 PLAC1 PENK DND1 SLC36A3 ACE FRMPD1 SHBG RNF222 HHIPL2 DBH CD34 CD3E
MMP3 PPEF1 EPN3 PRAP1 ACAN PSMA4 C10orf90 OXER1 SLC28A1 NLRP8 OTX1 KCNH3 PIK3C2G PLGLB1 ITLN2 AZIN2 TBC1D21 LCP2 OR2H2 SCN3B NOXRED1 GNG3 POLR3C MAPK12 HMGXB4
H6PD GRM7 TPM2 EPRS1 RARB PI4K2A C16orf96 AVPI1 ANG EME2 PSTK ACTR2 DNAJB14 CHMP3 STK38L PSMD5 SYN1 PTBP1 TAF1B LYSMD3 C8orf34 PHLDA3 GPT2 NUBP2 SHF
ABHD17A ZCCHC8 ZBTB2 NEMF LAMTOR2 PDE8B ERCC4 ZNF775 ORAI2 PLPP6 SLC25A10 MARCHF6 SIVA1 ZNF76 CEP192 SLCO6A1 SMCO4 KIF25 TMEM221 LRRC75A MRPS31 SNAPC1 RAB2B FPGS TMEM39B
GRN FMC1 WNT9A ZFPL1 PSMB7 VIPR1 WFDC8 PRRG4 ZNF888 GAREM2 RCOR2 FNTB GPALPP1

Decreased expression (163):
RBP7, ALG1L2, MPZL3, DNAJC4, MUS81, SHC3, AAK1, ARNT2, ULK3, BPGM, NME6, ANKRD46, SP2, AXIN1, RAB23, WDR5B, ZNF382, CSAD, NUDT7, TROAP, ZNF140, SPRYD3, INPP1, CCDC102B, BBOF1,
CCDC106, ZNF579, PRXL2B, PSMD13, CTU2, ENAH, SATB1, CEP76, NPAT, TELO2, JHY, RASSF6, PROM2, RNASEL, PARP10, H2AC4, HCRTR1, TTLL6, NPIPA5, MYL5, ABCG4, UQCRHL, LBP, ICOSLG, IRF7,
TRPA1, TMSB15C, ABO, QRICH2, ZNF70, ATP5PD, FCGBP, SOX7, SYCP3, NIBAN3, MORN3, PGGHG, FPGT, VPREB3, IL10RB, KCNJ10, KCNJ13, ADGRF3, ACKR3, AK8, C12orf60, MT2A, PKLR, NCR3LG1, KCNK2,
KEL, MAN2A1, SAXO5, ABTB1, NLRP7, PLAC8L1, AVIL, ZNF408, CD200R1, FOS, PWWP2B, FAM124B, SIK3, PPP1R3F, PPARGC1B, NUDT3, PAPLN, HS2ST1, BORCS7, REST, MRFAP1, INTS6, MGAT4B, FNDC3A, PPM1L,
TMPRSS9, ARSB, SNAP47, PIM3, EIF4EBP3, STX4, COG1, INSYN2A, RDX, MAPK6, RARS1, USH2A, ZNF449, PLCD3, DCUN1D3, CHEK2, FLVCR2, MEIOC, SYP, EHD1, HLA-E, ART5, HMGCR, LAMA2, CIART,
CD302, RRN3, ALG13, PTPRU, CGNL1, RCCD1, PRPF3, SPRYD4, CCND2, SNED1, NTNG2, ZC3H12A, TBX19, SPSB1, B9D2, LTBR, LXN, ZNF669, SCART1, RASGRP4, GPR183, NPTX1, LRRIQ1, NEK3, ZNF75D,
ST6GALNAC6, C1orf115, HAP1, MNAT1, RAD51AP1, STRN4, TXNIP, KDM4C, EXOSC8, FUS, YPEL5, NDUFA11, UCHL3

Gene list: PLPP3
phospholipid phosphatase 3 (NCBI Entrez Gene Database, 8613)
